Organism: Mus musculus
Source: Enrichr library RummaGEO DrugPerturbations 2025
Set type: genes differentially expressed after treatment with a drug or compound
Resource: https://rummageo.com/

Up-regulated or higher (143):
Cebpd, Hddc3, Olr1, Havcr2, Cish, Spata6l, Sft2d2, Smap2, Rnf125, Csrnp1, Gab2, Lyrm1, Cd164, Selp, G0s2, Ing3, Pde4c, Id2, Pla2g15, Jcad, S100a8, Irf7, Lipg, Phactr1, Armc12,
Xbp1, Cited2, Rlig1, Srgn, Socs2, Ncoa3, Il1r2, Clec12a, Il5ra, Nfkbia, Il1r1, Noct, Dgat2, Rab15, Ca4, Mustn1, Tgm2, St3gal4, Cass4, Prnp, Htr2a, Il6st, Inhba, Rev3l, Fabp5,
Dennd1b, Runx1, Pnpla2, Ccnjl, Pik3ip1, Rsrc1, Fpr1, Son, Il1rn, Lrrc32, Fkbp5, Primpol, Cd84, Rab44, Plaur, Copg2, Jdp2, Epas1, Tmem252, Tbc1d8, Rell1, Fhip1a, Lrrc70, Itga1, Cd300lf,
Cbl, Cpn1, Crispld2, Dnajb9, Hmgcs2, Kdm6b, Zc3h12a, Cacnb2, Vps54, Qsox1, Pnp, Flt1, Ttc5, Adam8, Pi16, Susd4, Pla2g7, Ccnl1, Sema6d, Mcf2l, Kctd20, Steap1, Csf1, Baz2b, Vwf,
Tiparp, Rnf19b, Tes, Cd14, Glipr2, Ggt5, Pde4b, Hilpda, Tmem68, Or1r1, Rgcc, Dclre1b, Dach1, Matk, Fabp4, Cd47, Slc15a3, Tgm1, Mtnr1b, Syn3, Nfil3, Jak2, Sla, Rbm39, Igfbp6,
Hipk1, Ch25h, Tnfaip3, Vsir, Tarm1, Mthfs, Abcd2, C1rl, Klf13, Arrdc4, Ffar2, Ccdc117, Socs1, Bhlhe40, Fgfr1, C2cd2l, Nos2, Rai2

Down-regulated or lower (100):
- Acp2 (acid phosphatase 2, lysosomal)
- Agfg2 (ArfGAP with FG repeats 2)
- Aif1 (allograft inflammatory factor 1)
- Amigo2 (adhesion molecule with Ig like domain 2)
- Apoe (apolipoprotein E)
- Arl5c (ADP-ribosylation factor-like 5C)
- Atf5 (activating transcription factor 5)
- Atp5if1 (ATP synthase inhibitory factor subunit 1)
- Axl (AXL receptor tyrosine kinase)
- Blvrb (biliverdin reductase B)
- Btnl9 (butyrophilin-like 9)
- C1qb (complement component 1, q subcomponent, beta polypeptide)
- Ca8 (carbonic anhydrase 8)
- Ccdc28b (coiled coil domain containing 28B)
- Ccnd1 (cyclin D1)
- Ccr2 (C-C motif chemokine receptor 2)
- Cfap91 (cilia and flagella associated protein 91)
- Chst7 (carbohydrate sulfotransferase 7)
- Commd4 (COMM domain containing 4)
- Cpq (carboxypeptidase Q)
- Crip1 (cysteine-rich protein 1)
- Ctsb (cathepsin B)
- Ctsc (cathepsin C)
- Ctss (cathepsin S)
- Cxcl14 (C-X-C motif chemokine ligand 14)
- Cxcl16 (C-X-C motif chemokine ligand 16)
- Cybb (cytochrome b-245, beta polypeptide)
- Ddah2 (DDAH family member 2, ADMA independent)
- Ddc (dopa decarboxylase)
- Degs2 (delta 4-desaturase, sphingolipid 2)
- Efnb1 (ephrin B1)
- Eif3b (eukaryotic translation initiation factor 3, subunit B)
- Emp3 (epithelial membrane protein 3)
- FCGR1A
- Fer1l5 (fer-1 like family member 5)
- Fn1 (fibronectin 1)
- Gdf3 (growth differentiation factor 3)
- Gna12 (guanine nucleotide binding protein, alpha 12)
- Grn (granulin)
- H1f2 (H1.2 linker histone, cluster member)
- H2ac20 (H2A clustered histone 20)
- Hacd3 (3-hydroxyacyl-CoA dehydratase 3)
- Hdac7 (histone deacetylase 7)
- HLA-DQA1
- Hspg2 (perlecan (heparan sulfate proteoglycan 2))
- Ifi30 (interferon gamma inducible protein 30)
- Il21r (interleukin 21 receptor)
- Il2rg (interleukin 2 receptor, gamma chain)
- Itga6 (integrin alpha 6)
- Itgb5 (integrin beta 5)
- Itm2c (integral membrane protein 2C)
- Jup (junction plakoglobin)
- Elk3 (ETS transcription factor ELK3)
- Kcnk13 (potassium channel, subfamily K, member 13)
- Lgals1 (lectin, galactose binding, soluble 1)
- Lgals3 (lectin, galactose binding, soluble 3)
- Lhfpl2 (lipoma HMGIC fusion partner-like 2)
- Lpl (lipoprotein lipase)
- Lrp1 (low density lipoprotein receptor-related protein 1)
- Mafb (MAF bZIP transcription factor B)
- Mbl2 (mannose-binding lectin (protein C) 2)
- Mertk (MER proto-oncogene tyrosine kinase)
- Myof (myoferlin)
- Nr1h3 (nuclear receptor subfamily 1, group H, member 3)
- Nrep (neuronal regeneration related protein)
- Nt5c3b (5'-nucleotidase, cytosolic IIIB)
- Paqr7 (progestin and adipoQ receptor family member VII)
- Parp1 (poly (ADP-ribose) polymerase family, member 1)
- Phf19 (PHD finger protein 19)
- Plcl1 (phospholipase C-like 1)
- Pld4 (phospholipase D family member 4)
- Plekho1 (pleckstrin homology domain containing O1)
- Plxnd1 (plexin D1)
- Pus1 (pseudouridine synthase 1)
- Rab3il1 (RAB3A interacting protein (rabin3)-like 1)
- Rab7b (RAB7B, member RAS oncogene family)
- Rasgrf2 (RAS protein-specific guanine nucleotide-releasing factor 2)
- Rgs1 (regulator of G-protein signaling 1)
- Rassf4 (Ras association (RalGDS/AF-6) domain family member 4)
- Rps2 (ribosomal protein S2)
- S100a4 (S100 calcium binding protein A4)
- S1pr2 (sphingosine-1-phosphate receptor 2)
- Sh3pxd2b (SH3 and PX domains 2B)
- Shtn1 (shootin 1)
- Smad6 (SMAD family member 6)
- Sox18 (SRY (sex determining region Y)-box 18)
- Stx5a (syntaxin 5A)
- Sulf1 (sulfatase 1)
- Tcf3 (transcription factor 3)
- Tcim (transcriptional and immune response regulator)
- Tifab (TRAF-interacting protein with forkhead-associated domain, family member B)
- Tmem8b (transmembrane protein 8B)
- Tnfsf12 (tumor necrosis factor (ligand) superfamily, member 12)
- Trem2 (triggering receptor expressed on myeloid cells 2)
- Trpc3 (transient receptor potential cation channel, subfamily C, member 3)
- Ube2l6 (ubiquitin-conjugating enzyme E2L 6)
- Vangl1 (VANGL planar cell polarity 1)
- Wrap73 (WD repeat containing, antisense to Trp73)
- Zfp503 (zinc finger protein 503)
- Zfp710 (zinc finger protein 710)

Set: GSE95182 0 V 1 ACETAMINOPHEN MOUSE
Study: GSE95182
